NOX3
Homo sapiens, Harmonizome dataset LINCS L1000 CMAP CRISPR Knockout Consensus Signatures

Link: https://ncbi.nlm.nih.gov/gene/50508
Set type: gene perturbation
Association: gene-gene associations by differential expression of gene A following perturbation of gene B
Measurement: gene expression by L1000 assay

Increased expression (248):
XIC, STK10, RHOBTB3, CLPX, GNAS, ADGRL2, PEG3, SRSF1, DPP8, ADAM10, ADH1B, EXOC5, CADM1, SDC2, DPYD, FNBP1, SUN1, IL13RA2, KCTD12, ISL1, TGFBR3, OXA1L, PTGIS, MEIS2, DDX21,
CCNB1, RDX, REG3A, MYO1B, SCGB1A1, ZBTB35, L1CAM, YME1L1, EMP2, TIMP3, SFTPB, NNT, MOXD1, PBK, DNMT1, MAGEA3, RTN2, ALDH1A3, CRABP2, SMC1A, MAN2A1, MAGEA12, SERPINF1, REEP1, MTUS1,
ATAD2, MEOX2, ENAH, GNA13, DMBT1, PBX3, DCUN1D4, TFAP2C, ADORA2B, HEATR1, BUB1B, FGFBP1, DEFA5, LAMA4, GPRC5A, NID1, COL6A2, SLC34A2, HACD3, EIF4G1, SPRED2, ABCA8, CCL14, ITPR1, PON3,
MEF2C, SNAI2, TSPYL5, KIF20A, PDZD2, MCM10, PIAS1, OLFM1, RBPJ, MAP2K1, SNX7, NELL1, MPPED2, CHD9, CCNA2, SFTPD, ZWILCH, OSMR, LRRFIP1, USP34, CTNNAL1, NDNF, NKX2-1, GPHN, MARCKS,
PEG10, RBFOX2, CLEC2B, ANKRD10, NUP205, TDO2, UBR5, PRC1, CD14, UBE4A, ADGRF5, MFAP4, FCER2, DNAJB6, DAAM1, RBMS1, FCGBP, FRS2, LYN, CALML5, ADCY9, CSDE1, NUP133, LIMCH1, ATP1A1,
USP13, SFTPA2, SFTPC, DLAT, DYNLL1, USP7, IL6ST, RGS16, DMD, HMBOX1, SHOX2, SPR, SOX11, LDLR, RCAN2, CDH11, SHCBP1, OLFML2A, FAM120A, SCARB2, CHRNA3, FOXD1, CDC6, GSE1, PUDP,
EMP1, PLCXD1, PTK2, ALDH1A2, CALD1, BCHE, BPIFA1, CNN3, GCG, ADAMTSL3, SEC24D, CELF2, AP1S2, MPZL2, PPP4R3A, RBM26, WASL, SPRY4, CDC42EP1, SEC14L1, PXDN, NCOA3, RGS5, LMAN1, KIF23,
PRKCB, RET, LPCAT1, TENM3, OLFML1, SNX13, HIPK3, RBPMS, ANO1, ARHGAP32, EDEM3, ERGIC2, ZNF281, DHRS2, CCNG1, ITM2A, SLIT2, CANX, KIF14, PANK3, INA, RPS6KB1, RTN4, DEPDC1, SCAMP1,
USP32P2, ANGPT2, SRSF10, TNC, RFX7, IPO5, DDX3X, PTPRG, EXPH5, CHEK1, MRPL36, AGAP1, NPTN, ISLR, HSPA9, CREBZF, SLC6A14, FOXF2, LMO3, MARCHF6, COPA, ME2, AHCYL1, NFIC, PRPF8,
USP9X, PURA, GTF2I, ST3GAL1, ZC3HAV1, TGFBR1, RAC1, ZNF395, LCP1, HELZ, KLF4, SPDL1, SOBP, OPN3, EML4, C7, OGDH, FMOD, PLS3, PALS1, MTR, PELI1, RAB3GAP2

Decreased expression (249):
RPS4Y1, AKR1C3, CLU, MT1F, MT1X, NNMT, MT1G, SAT1, H2AC6, LYZ, SRGN, MT1H, S100P, ADIRF, SPOCK1, LY75, S100A8, EIF5A, TALDO1, HBD, MT1HL1, PCNA, CPA3, CLC, GCA,
EIF1AY, TUBB2A, QPCT, SPINT2, NTRK2, CST7, UTP14A, TM4SF1, VCAM1, SNCA, KRT5, PIN1, GPX1, CST3, IFI6, BBOX1, SOX9, FCER1A, BHLHE41, KCNJ16, GZMB, JAG1, CSTA, PUF60, G3BP1,
BTG1, AKR7A2, BPGM, MYB, NTS, SMCO4, SORD, DDIT4, SLC27A2, CRIP1, NQO1, LXN, ECI2, BIRC3, DCK, PRF1, PPBP, GDF15, XK, RAB29, LYRM4, ISG20, CHAC1, CRYAB, VCAN,
AGTR1, RGS2, GMPR, ADD3, BCL2A1, CFB, SLC1A1, ASNS, SLC44A4, CDKN1A, PAK1, DNAJC12, GPX2, BUD31, LRP2, YPEL5, HTATIP2, PF4, ZNHIT1, AAMDC, ODC1, DNAJC15, CYP4F3, KCNE4, VAMP8,
SERPINE2, EPS8L2, CETN2, ALAS2, VNN1, PDZK1, SLC4A1, TGIF1, TRIM16, MT1E, PSMB3, MGAM, MME, AKR7A3, MT2A, CSRP2, PSMB9, SNX10, SIRT3, PTGDS, DMTN, CHPT1, MPO, AKR1B10, MSMB,
TXNDC9, NEDD9, PSTPIP2, AHSP, NT5C2, SULT1C2, SLC6A8, RAB13, AOC1, PCK1, EAF2, MICAL2, CTSB, KDM5D, CD9, SLC17A3, STK32B, HSPA1A, IRF7, MARCHF8, GZMA, APOBEC3G, CYFIP2, ENPP4, SERPINI1,
SERPINB5, HAT1, BCL2L1, APOM, AKAP7, IGLL1, DNAJC6, CXCL11, AK4, NDUFA7, F2RL1, HBB, H2BC5, CDS2, IFITM1, TSPO, CFDP1, PKP4, ACSM3, TXNL4A, CDH2, GBA3, GJA1, LGALS3, ASB13,
PXDC1, FAM111A, LGALS2, CXCL9, NKG7, GSAP, XCL1, PYGB, FTH1, SLC48A1, TFDP2, MRPS16, PSMB8, TAP1, ABCC4, FZD5, TMEM9B, CSGALNACT1, ARL3, GSTP1, ECHS1, NANS, SLC4A4, RCAN1, IGFBP2,
ICA1, BLNK, GRIA2, TRIM68, IL7R, GNPTAB, CSTPP1, CA2, CBR3, FMO1, PANK2, POLR2L, RPP40, H2BC12, DAB2, VDAC1, CES1, CYBA, MARCHF2, NR1H3, TSNAX, CHI3L1, BCR, NRCAM, ATF3,
LBH, PLGRKT, RHOB, TARP, GPR65, NOP56, S100A6, POLR2D, GATAD1, ZNF185, PRPF4, NQO2, UGDH, PTPRCAP, ALDH5A1, MUC5AC, SLC25A13, NIT2, DHDDS, SLC30A1, MT1M, SERPINB1, SEH1L, KRT15
